Beta-Naphthoflavone-1500 mg/kg in CMC-Rat-Liver-5d
Rattus norvegicus, Enrichr library DrugMatrix

Set type: genes differentially expressed in rat or human cells and tissues after a compound
Resource: https://ntp.niehs.nih.gov/drugmatrix/

Up-regulated or higher (304):
Ergic1, Asgr1, Nipsnap1, Pmpca, Rcl1, Fads1, Bri3, Nae1, Psmb10, Polr2g, RGD1565889, Lrpap1, Apoa2, Psme1, Trap1, Snw1, Gstm1, Gsta3, Acaa1b, Cd1d1, Eci3, Tyrobp, Calm2, Bet1, St3gal6, Cth,
Acadl, Psma5, Mrpl43, Adi1, Ebp, P4hb, Decr1, Osgin1, Fmo5, Tmem50a, Cyp8b1, Mgat3, Pbld1, RGD1561181, Sult2a1, C1qb, RT1-Da, Prdx2, Atp5f1c, Nipsnap3a, Timm23, Clp1, Hpn, C1h11orf58, Rab5if,
Perp, Sub1, Rpsa, Psmb7, Lamp1, Ang, Adh4, Smpd1, Rnf128, Mat1a, S100a16, Cmpk1, Rnaset2, Cxcl12, Npm1, Ccdc80, Rab29, LOC100910973, Hsd17b2, Ube2b, Ndufb11, Sorbs2, Akr1c14, Pdcd6ip, Cyp2c6,
C4bpb, Dusp7, Gstt3, Bckdhb, Cyp2a2, Ctla2a, Tmed7, Urod, Unc5a, Ccl6, C1s, Rpl29, Nqo1, Hadh, Fmo3, Glyatl2, Dhtkd1, Fndc3a, Hnrnpf, Aadac, Hhex, Dmgdh, Enpp2, Rps11, Arf4,
Cbr4, Retsat, Mrpl9, Cd36, Slc40a1, RGD1564906, Apoa1, Kdelr1, Gjb1, Pebp1, Sdhd, Hnrnpa1, Cp, Chka, Ephx1, Mtch2, Fah, Use1, Gchfr, Tst, Comt, Naxd, Itm2c, Mrpl16, Cela1,
Gstt1, Eif2s2, Slco2b1, Pyroxd2, LOC366772, Klkb1, Maf, Lias, Selenbp1, Mrps7, Cdip1, Tceal9, SULT1C1, Ltap1, Atp5po, Grpel1, Lhpp, Txn1, Pgam1, Gucy1b2, Plac8, Akr7a3, Lcat, Apcs, Psma2,
Commd5, Cyp1a2, Pnp, Txnip, Rdh11, Mrps35, Dpys, Trpm7, Pecr, Ostf1, Cdo1, Gnpnat1, Lgals3bp, Ca3, Helz2, Serpina10, Rps10, Atp5mc2, Cyb5a, Ghdc, Sec11a, Ces1c, Copz2, Thada, Reep6,
Popdc2, Cept1, C1qc, Gpnmb, Ccdc126, Stmp1, Itih4, Pxmp2, Scamp1, Dnajc12, Abhd2, Myo1b, Zfand6, Lamtor2, Selenof, Rpl32, Cdc42, Echs1, Plaat3, Ugdh, Ccs, Orm1, Hmga2, Hsbp1, Aox1,
Acad8, Acox2, Rps3a, Clta, Tbce, Tnfrsf9, CES5, Phb2, Ca5a, Nt5e, Pon2, Lmbrd1, Cyp51, Vps29, Hibadh, Ephx2, Rbbp7, Hoga1, Srsf5, Fcna, Rnf5, Irf2bpl, Mrpl28, Gstp1, Gdi2,
Amacr, C3, Txndc15, Mpc1, Nme2, Pfdn1, Kmo, Gc, Nit2, Tmem256, Avpr1a, Gckr, Dstn, Hsd17b6, Atp5pb, Nme1, Aif1, Selenow, Nlrp6, Clcc1, Rps17, Cyp2e1, Iah1, Uqcrh, Timcc,
Dhrs1, Rnls, Auh, Foxa2, Pccb, Capn15, Tacr1, Cyp1a1, Slc25a30, Otc, Pfdn5, Rpl10a, Ppp2r1b, Rhoa, Tspan12, UGT1A6, Selenop, Slc10a1, Akr1d1, Mrpl41, Cavin3, Rab38, Dpp4, Psma4, Vdac2,
Arf5, Rab11a, Ctss, Higd2a, Pon1, Gk, Ugp2, Gsta2, Rps8, Pgrmc1, Cox7b, Ugt2b15, Zfp36l1, Eif3h, Dram2, C1qa, Emc3, Zfyve21, Ldha, Ceacam1, Epcam, Hp, Btf3, Ccnl1, Rps19,
Id3, Rps5, Gadd45a

Down-regulated or lower (296):
Cops6, Tob2, Vtn, Ppp1r3c, Mgat4b, Sult1a1, Msrb1, Gys2, Rrp7a, Cfi, Serpina3m, Ldhal1, Cdv3l1, Tbca, Adh1c, Pitpnb, Hspa5, Azgp1, Tmem176a, Scarb1, Cpb2, Ccl22, Slc22a1, Ahcy, Rpl23,
Isca2, Atp1b1, Eef2, Cyp7a1, Lman1, Cand1, Esd, HSD3B, Shfl, Creg1, Glod5, Icam1, Mrps5, Tcp1, Srd5a1, Dgat2, Cyp3a23-3a1, Hikeshi, Cops9, Mvd, Pttg1ip, Swi5, Mif, Dnajc3, Mgst1,
Phlda3, Smim14, Manf, Cdh17, Inmt, Slc22a7, Upb1, Banf1, Lage3, Tmem150a, Msmo1, Fabp7, Hmgn1, Mag, Mfsd2a, Prodh1, Cmtr1, Serpina3n, Pnpla2, Hspb8, Diaph1, Depp1, Eif4g2, Stac3, Cdkn1a,
Enpp3, Cycs, Ubqln1, Urah, Mbl1, Tm4sf4, Ftcd, RGD1563521, Oaf, Fasn, Slpi, Cdh1, Mal2, Eif4a1, Sephs2, Ubl3, Hal, Tram1, Acox1, Gbe1, Mvk, Optn, C13h1orf115, As3mt, Ei24,
Tmem97, Fam111a, Rbpms2, Tmem205, Rbis, Adss2, Nrep, Gck, Lrp1, Acly, Glul, Tgoln2, Sdf2l1, Sar1b, Secisbp2l, Bsg, Prr14l, Tsc22d3, Rnase4, Nomo1, Mpst, Atp5mc1, Nr1h4, Aspg, Serpina11,
Mdh2, Acadm, Rnps1, Dusp3, Ethe1, Enc1, Btg2, Cisd3, Polg2, Tfrc, Fbxo9, Creld2, Acaa2, Cbs, Alb, Crat, Hmgcr, Ddx1, Emc10, C4bpa, Cyp2c11, Herpud1, Hadhb, Prph, Tsc22d1,
Dus1l, Atp2b1, Bkgd, Suclg1, Arhgef19, Serpina3c, Il6r, Acsl1, Stat3, Syvn1, Mtarc1, Adra2b, LOC685548, Pklr, Prkd3, Sec63, Xpo7, Adora3, Fetub, Fabp1, Atf3, Zfp36, Psmd4, Sult1e1, Sts,
Notch2, Stard10, Papss2, Kcna2, Alad, Map2k5, G0s2, Ibsp, Pemt, Akap4, Apoe, Cpn1, Dcxr, Serping1, Kti12, Ppp2ca, Fam76a, Itih3, Nop9, Rps20, Psmc4, Carhsp1, Cisd1, Gda, Nnt,
Adipor2, G3bp2, Pacc1, Tubb4b, Tmed9, Slc38a4, Gamt, Cpt2, Sert1, Fbp1, Slc25a25, Nherf1, Sdhb, Hrg, Slc37a4, Slc34a2, Pdia3, Slc6a13, Pah, Nr1h3, Cyp3a9, Exosc5, Shmt2, Cyp4f6, Tsku,
Pxmp4, Pgk1, Akr1a1, Gnmt, Rad23b, Cldn3, Wdr18, LOC120101643, Tpt1, Rdh7, Wbp1l, Cdc50a, Acta2, Csrp1, Hacl1, Pcbp1, Sod1, Arid2, Dync1li2, Serpind1, Nit1, F10, Tat, Anapc4, Acy1,
Cyp2f4, Hao2, Sumo3, Ehhadh, Atp5f1a, Cyp3a18, Pdia5, Stbd1, G6pc1, Eif5, Pck1, Grhpr, Naa60, Psmc2, Pdia4, Rnf10, Hspa8, Ppcs, Clu, Mtor, Apoc1, Wfdc2, Baat, Smad5, Zfp354a,
Slc25a10, Rpl39, Gars1, Mogs, Slc38a2, Macrod1, Lyplal1, Kmt2b, Ppa1, Tmbim6, Nlgn2, Clpx, Ttc13, Ttn, Slc22a18, Abcc6, Atp5mc3, Agt, Ifrd1, Dio1, Asgr2
